# ipratropium bromide-5823

Organism: Homo sapiens
Source: Enrichr library Old CMAP
Set type: genes differentially expressed after treatment with a drug or compound
Resource: http://www.broadinstitute.org/cmap/

Up-regulated or higher (100):
SLCO2A1, TNP2, GPATCH3, GNG7, SKIL, FBN1, PTPRA, RAPGEF5, SLC24A1, TPT1P8, FBXL7, ACVR1B, WWP2, KRT34, TRDMT1, PLK3, TAGLN3, PRB1, PLCL2, NOVA2, SMC1A, EML3, TMEM120B, ADAM22, SLC20A2,
BBC3, POM121, VN1R1, GTPBP4, KRIT1, ZNF254, GIT2, HDAC5, ZNF440, LOC647070, RAB11FIP3, LRRC61, SLC17A5, CATSPERZ, LOC100129250, MIR9-1HG, HSDL2, CFLAR, RAB3B, SP100, SLC12A4, USP6NL, MEAK7, GPR137, WWC1,
AGMAT, EPHX2, TAOK1, TEX15, LRP4, MCF2L, C1QTNF1, P2RY6, METTL5, IL20RA, HMG20B, APOM, FNDC3A, VAC14, CCL27, MFAP3L, BCAS3, RIBC2, SMURF1, GUCA1B, LRRC17, APOLD1, RPH3A, FRMD4B, TRMO,
DICER1, LLGL1, TRIM25, SPINK4, LRRC23, ZDHHC17, MAPT, CYP4F8, CNIH3, ABCA3, KIF1A, TSKU, RABGAP1L, VAV2, BNIP1, SPRYD7, CRTC1, KIF5C, CTSF, LYPD3, GTF2I, APC, LIG3, BTC, PHKG2

Down-regulated or lower (100):
USP27X ULK1 TAF13 CDADC1 H2AC14 SIAH2 CDKL3 HOXB9 HOXC8 LOC171220 CUEDC1 ITGA5 RECQL4 BATF3 GLDC TRAPPC11 ARID3B ADAT1 BCL9 PCSK7 C1orf159 GTPBP2 H3C2 MAP3K2 EDC4
TANC2 LGALS3BP NINJ1 CLCN5 ZNF175 PISD LZTR1 CYP7B1 DCLRE1A CPEB1 YEATS2 RCL1 CDH7 SIGLEC15 EFNA1 ANKZF1 DDX60 CIRSR ERN2 AEN TCTN1 PAQR6 CYP27A1 MBTD1 KPTN
CXCL3 SSNA1 URM1 ASRGL1 GNAZ SOX12 APH1B PYCARD LHFPL2 OR7E47P BCOR SUZ12P1 DDX54 MYL12B GBF1 SLC27A3 DYNC2I1 NRSN2 MED22 MACROD1 STX18 STARD13 SLC36A1 ITGB2 STEEP1
FGD1 MAST3 NUBP2 MNS1 NHERF1 USB1 ZNF701 TRAPPC14 AKR1B1 RCBTB2 CTSK SLC37A1 IL15RA PGCKA1 AKTIP TNFSF12 SDF2 MAP1S CCZ1B ALS2CL EGLN2 APOL6 HIVEP1 EHF NECTIN2
